Organism: Homo sapiens
Source: CM4AI KOLF21J CRISPRi Gene Perturbation Atlas, Harmonizome

Up-regulated genes (229):
ABCA9, ABCB5, ACKR5, ADORA2B, ADRA1B, AKTIP, ALDH3B2, ALOX15, ALYREF, ANKRD30A, ANKS4B, ANKUB1, APOC2, ARX, ASIC4, ASPH, ATXN3, AWAT2, AXDND1, B3GNT9, B4GALNT1, BDKRB2, BIN3, BRICD5, C10orf67,
C17orf107, C19orf67, CACNG1, CACNG3, CCNA1, CD22, CD34, CD3D, CD7, CDK1, CELF6, CFAP276, CFLAR, CKS2, CLDN16, CLEC20A, CLIP3, CLRN1, COL7A1, COPS6, CRHR1, CRYGB, CTF1, CTRL, DBNDD1,
DCAF4L1, DCT, DENND4A, DNAAF1, DNAJC22, DPYD, DQX1, DSG4, ECE2, ECPAS, EFCAB5, EGFL6, EIF4E1B, ELOVL3, EOLA1, ETHE1, EXOC3L2, FAM161A, FAM90A26, FGF6, FNDC7, FOLR1, FOSB, GADL1, GALNT15,
GARIN6, GCOM1, GLTPD2, GNG8, GPRC5A, HAMP, HBE1, HCN3, HIGD2B, HIRIP3, HNF1A, HSD17B1, IFT70A, IGFBP6, IGFLR1, IL12A, IL21R, IL31RA, IL5RA, IRF8, ISL1, JRK, KCNC2, KCNE1, KCNH4,
KCNMB4, KIFC2, KLF17, KLK12, KRTAP13-4, LETMD1, LGALS4, LILRA5, LINGO4, LKAAEAR1, LMOD2, LONRF3, LPO, LRCOL1, LRFN3, LRRC70, LRRTM2, MAP3K7CL, MED12L, MEOX1, MFAP4, MIOX, MORC1, MPL, MUC22,
MUCL1, MYH13, NCOA7, NCR3LG1, NEIL1, NEUROD1, NHLRC1, NLRP9, NPFFR1, NPIPA8, NPPA, NPR3, NUP85, NXF2, OIT3, OR10AG1, OR13A1, OR2J3, OR52N2, OSTN, P3H1, PAX3, PCDHB11, PCDHGB4, PDE6A,
PGA5, PHF21B, PI16, PIGL, PIK3IP1, PLD6, PMP2, PNMA6F, POTEF, PPP1R27, PRDM4, PRG2, PRM1, PRODH2, PRR15L, PSEN2, PTGFR, PUS10, QPRT, RAB40B, RALA, REG1A, RGCC, ROM1, ROPN1B,
RPL3L, RS1, RSPH10B, RTL5, SATB2, SEC24D, SFTA2, SHBG, SIRPB2, SKIC2, SLC22A1, SLC2A5, SLC39A12, SLC52A1, SLC8A3, SP100, SP5, SPATA45, SPDYE9, SPEM1, SPINK14, SPRR2A, SRGN, SRP68, STAP1,
SYTL4, TAS2R10, TAS2R13, TBC1D25, TBC1D28, TBX18, TBX22, TDRD15, TDRD9, TECTB, TEKT2, THSD1, TMED6, TMEM150B, TMIGD2, TRMT61B, TSGA10, TSNAXIP1, TSPAN1, TTC16, UBE2D1, UBXN2B, UCHL3, UNC5B, VAMP1,
WNT4, ZNF683, ZNF738, ZPLD1

Silenced gene: NUP35
